# BRD-K42918627_GSK-2126458_HME1_24_h_0.04_um

Organism: Homo sapiens
Source: Harmonizome dataset LINCS L1000 CMAP Signatures of Differentially Expressed Genes for Small Molecules
Set type: small molecule perturbation
Association: gene-small molecule associations by differential expression of gene following small molecule perturbation
Measurement: gene expression by L1000 assay

Increased expression (95):
- 1060P11.3
- ABCA1 (ATP binding cassette subfamily A member 1)
- ABCG1 (ATP binding cassette subfamily G member 1)
- ABHD4 (abhydrolase domain containing 4, N-acyl phospholipase B)
- ADAM28 (ADAM metallopeptidase domain 28)
- AMIGO2 (adhesion molecule with Ig like domain 2)
- ANGPTL2 (angiopoietin like 2)
- ANKRD36B (ankyrin repeat domain 36B)
- APOD (apolipoprotein D)
- BNIP3L (BCL2 interacting protein 3 like)
- BTG1 (BTG anti-proliferation factor 1)
- CAMLG (calcium modulating ligand)
- CCNG1 (cyclin G1)
- CCNI (cyclin I)
- CFD (complement factor D)
- CTDSP2 (CTD small phosphatase 2)
- CXCL8 (C-X-C motif chemokine ligand 8)
- DUSP4 (dual specificity phosphatase 4)
- EDN3 (endothelin 3)
- EGFR (epidermal growth factor receptor)
- EIF3E (eukaryotic translation initiation factor 3 subunit E)
- EIF3F (eukaryotic translation initiation factor 3 subunit F)
- EIF3G (eukaryotic translation initiation factor 3 subunit G)
- EIF4B (eukaryotic translation initiation factor 4B)
- EPHB2 (EPH receptor B2)
- FAXDC2 (fatty acid hydroxylase domain containing 2)
- FOXO4 (forkhead box O4)
- FYN (FYN proto-oncogene, Src family tyrosine kinase)
- GBP2 (guanylate binding protein 2)
- GPATCH8 (G-patch domain containing 8)
- GPR137B (G protein-coupled receptor 137B)
- GRN (granulin precursor)
- GULP1 (GULP PTB domain containing engulfment adaptor 1)
- HBP1 (HMG-box transcription factor 1)
- HLA-E (major histocompatibility complex, class I, E)
- HSD17B11 (hydroxysteroid 17-beta dehydrogenase 11)
- IDS (iduronate 2-sulfatase)
- IFI27 (interferon alpha inducible protein 27)
- IFITM1 (interferon induced transmembrane protein 1)
- IGBP1 (immunoglobulin binding protein 1)
- IGF1R (insulin like growth factor 1 receptor)
- IRS2 (insulin receptor substrate 2)
- ITGAV (integrin subunit alpha V)
- LAMA3 (laminin subunit alpha 3)
- LAMB3 (laminin subunit beta 3)
- LAMC2 (laminin subunit gamma 2)
- LCN2 (lipocalin 2)
- LEFTY1 (left-right determination factor 1)
- LTA4H (leukotriene A4 hydrolase)
- MAFF (MAF bZIP transcription factor F)
- MME (membrane metalloendopeptidase)
- MMP1 (matrix metallopeptidase 1)
- MXI1 (MAX interactor 1, dimerization protein)
- NAP1L1 (nucleosome assembly protein 1 like 1)
- NDRG1 (N-myc downstream regulated 1)
- NONO (non-POU domain containing octamer binding)
- NPC1 (NPC intracellular cholesterol transporter 1)
- NUAK1 (NUAK family kinase 1)
- NUPR1 (nuclear protein 1, transcriptional regulator)
- OGT (O-linked N-acetylglucosamine (GlcNAc) transferase)
- OPTN (optineurin)
- PAEP (progestagen associated endometrial protein)
- PLEKHA5 (pleckstrin homology domain containing A5)
- PLIN2 (perilipin 2)
- POLR1D (RNA polymerase I and III subunit D)
- RARRES2 (retinoic acid receptor responder 2)
- RB1CC1 (RB1 inducible coiled-coil 1)
- RIOK3 (RIO kinase 3)
- RNASET2 (ribonuclease T2)
- RPL36 (ribosomal protein L36)
- SDCBP (syndecan binding protein)
- SERINC1 (serine incorporator 1)
- SERPINA5 (serpin family A member 5)
- SNHG32 (small nucleolar RNA host gene 32)
- SOD2 (superoxide dismutase 2)
- SOX4 (SRY-box transcription factor 4)
- SPATA20 (spermatogenesis associated 20)
- SPINK1 (serine peptidase inhibitor Kazal type 1)
- SPOCK1 (SPARC (osteonectin), cwcv and kazal like domains proteoglycan 1)
- SQSTM1 (sequestosome 1)
- ST6GALNAC2 (ST6 N-acetylgalactosaminide alpha-2,6-sialyltransferase 2)
- SULT1C2 (sulfotransferase family 1C member 2)
- TFPI2 (tissue factor pathway inhibitor 2)
- TIMP2 (TIMP metallopeptidase inhibitor 2)
- TLR4 (toll like receptor 4)
- TNFAIP2 (TNF alpha induced protein 2)
- TPP1 (tripeptidyl peptidase 1)
- TRAF5 (TNF receptor associated factor 5)
- TSC22D3 (TSC22 domain family member 3)
- TXNIP (thioredoxin interacting protein)
- VAT1 (vesicle amine transport 1)
- VNN1 (vanin 1)
- YPEL5 (yippee like 5)
- ZNF277 (zinc finger protein 277)
- ZNF91 (zinc finger protein 91)

Decreased expression (106):
ACSL1, AQP3, ARPC5L, ASF1B, ATAD2, ATP5MC1, AURKA, BIRC5, CALR, CCL19, CCNA2, CCNF, CDC20, CDC25A, CDC6, CDCA8, CDH1, CENPE, CENPU, CKS1B, CKS2, CNN3, COL1A2, CSE1L, CYCS,
DDIT4, DHCR24, DNAJC9, DTL, EBP, FASN, FEN1, FOLR1, FOXM1, GCLM, GINS1, GINS2, GRIA2, H2AX, HMGCS1, IARS1, ICMT, IDI1, IGL, INSIG1, KIF20A, KPNA2, KRT15, LIG1, LMNB2,
LSM4, LSM5, MCAM, MCM10, MCM2, MCM4, MCM5, MCM6, MELK, MSMO1, MYCBP, NCAPG2, NEK2, NME1, NPY, NQO1, PARP2, PBK, PCLAF, PCNA, PLK1, POLE2, PSMD1, PSMD14, RACGAP1,
RAD51C, RANBP1, RFC3, RFC5, RPA2, RPS11, RRM2, SDF2L1, SHCBP1, SKP2, SLC16A3, SMC2, SNRPB, SNRPE, SRM, STMN1, SUV39H1, TIMELESS, TIMM8B, TIPIN, TK1, TMPO, TPX2, TRIP13, TSPAN13,
TUBB3, TUBB4B, TUBG1, TYMS, UBE2S, ZWINT
